# Lumateperone (tosylate)_C-33 A

Organism: Homo sapiens
Source: Harmonizome dataset Tahoe Therapeutics Tahoe 100M Perturbation Atlas
Set type: drug perturbation
Association: gene-drug perturbation associations by differential expression of gene following drug perturbation
Measurement: gene expression by RNA-seq

Lumateperone (tosylate) perturbation in C-33 A cell line (Tahoe Therapeutics)

Increased expression (100):
- ZNF608 (zinc finger protein 608)
- DST (dystonin)
- VCL (vinculin)
- JMJD1C (jumonji domain containing 1C)
- COL5A2 (collagen type V alpha 2 chain)
- LRBA (LPS responsive beige-like anchor protein)
- PCBP2 (poly(rC) binding protein 2)
- ERO1A (endoplasmic reticulum oxidoreductase 1 alpha)
- NEDD4L (NEDD4 like E3 ubiquitin protein ligase)
- VMP1 (vacuole membrane protein 1)
- WLS (Wnt ligand secretion mediator)
- ERBB4 (erb-b2 receptor tyrosine kinase 4)
- USP9X (ubiquitin specific peptidase 9 X-linked)
- NR4A3 (nuclear receptor subfamily 4 group A member 3)
- RBFOX2 (RNA binding fox-1 homolog 2)
- SFPQ (splicing factor proline and glutamine rich)
- NALF1 (NALCN channel auxiliary factor 1)
- ZC3HAV1 (zinc finger CCCH-type containing, antiviral 1)
- NFIB (nuclear factor I B)
- ADGRG6 (adhesion G protein-coupled receptor G6)
- RIGI (RNA sensor RIG-I)
- CABIN1 (calcineurin binding protein 1)
- WSB1 (WD repeat and SOCS box containing 1)
- CTNNA1 (catenin alpha 1)
- INTS6 (integrator complex subunit 6)
- MAP3K14 (mitogen-activated protein kinase kinase kinase 14)
- EFNA5 (ephrin A5)
- SMYD3 (SET and MYND domain containing 3)
- ZFAND3 (zinc finger AN1-type containing 3)
- ANKS1B (ankyrin repeat and sterile alpha motif domain containing 1B)
- BTAF1 (B-TFIID TATA-box binding protein associated factor 1)
- TNRC18 (trinucleotide repeat containing 18)
- MED13 (mediator complex subunit 13)
- PRELID2 (PRELI domain containing 2)
- GBE1 (1,4-alpha-glucan branching enzyme 1)
- PDE4D (phosphodiesterase 4D)
- FNDC3B (fibronectin type III domain containing 3B)
- MCL1 (MCL1 apoptosis regulator, BCL2 family member)
- ZSWIM6 (zinc finger SWIM-type containing 6)
- TEAD1 (TEA domain transcription factor 1)
- DIDO1 (death inducer-obliterator 1)
- ARB2A (ARB2 cotranscriptional regulator A)
- AHCYL2 (adenosylhomocysteinase like 2)
- ZNF638 (zinc finger protein 638)
- MED13L (mediator complex subunit 13L)
- SPTBN1 (spectrin beta, non-erythrocytic 1)
- AUTS2 (activator of transcription and developmental regulator AUTS2)
- STAT1 (signal transducer and activator of transcription 1)
- TOX (thymocyte selection associated high mobility group box)
- IGF2BP3 (insulin like growth factor 2 mRNA binding protein 3)
- BRD4 (bromodomain containing 4)
- FBXL7 (F-box and leucine rich repeat protein 7)
- EXT1 (exostosin glycosyltransferase 1)
- STAT3 (signal transducer and activator of transcription 3)
- ANK2 (ankyrin 2)
- MCTP1 (multiple C2 and transmembrane domain containing 1)
- ZNF644 (zinc finger protein 644)
- YWHAZ (tyrosine 3-monooxygenase/tryptophan 5-monooxygenase activation protein zeta)
- PRKCE (protein kinase C epsilon)
- EEF1A1 (eukaryotic translation elongation factor 1 alpha 1)
- KMT2E (lysine methyltransferase 2E (inactive))
- TBC1D22A (TBC1 domain family member 22A)
- TMTC2 (transmembrane O-mannosyltransferase targeting cadherins 2)
- DDX39B (DExD-box helicase 39B)
- CTNND1 (catenin delta 1)
- SERTAD2 (SERTA domain containing 2)
- ASPH (aspartate beta-hydroxylase)
- SPTAN1 (spectrin alpha, non-erythrocytic 1)
- UBR4 (ubiquitin protein ligase E3 component n-recognin 4)
- BAZ2B (bromodomain adjacent to zinc finger domain 2B)
- SDK1 (sidekick cell adhesion molecule 1)
- EGR1 (early growth response 1)
- LIMCH1 (LIM and calponin homology domains 1)
- KDM4C (lysine demethylase 4C)
- CPNE1 (copine 1)
- KMT2C (lysine methyltransferase 2C)
- AGAP1 (ArfGAP with GTPase domain, ankyrin repeat and PH domain 1)
- RCC1 (regulator of chromosome condensation 1)
- MLLT3 (MLLT3 super elongation complex subunit)
- NRDC (nardilysin convertase)
- POTEF (POTE ankyrin domain family member F)
- GRID2 (glutamate ionotropic receptor delta type subunit 2)
- ANKRD36 (ankyrin repeat domain 36)
- ROBO1 (roundabout guidance receptor 1)
- KDM6A (lysine demethylase 6A)
- PPFIBP1 (PPFIB scaffold protein 1)
- DENND5A (DENN domain containing 5A)
- VPS13B (vacuolar protein sorting 13 homolog B)
- CSNK1A1 (casein kinase 1 alpha 1)
- LATS2 (large tumor suppressor kinase 2)
- MACF1 (microtubule actin crosslinking factor 1)
- NBEAL1 (neurobeachin like 1)
- HHIP (hedgehog interacting protein)
- PPP3R1 (protein phosphatase 3 regulatory subunit B, alpha)
- PHF21A (PHD finger protein 21A)
- LCOR (ligand dependent nuclear receptor corepressor)
- MYO1E (myosin IE)
- SQSTM1 (sequestosome 1)
- ATG10 (autophagy related 10)
- POLA1 (DNA polymerase alpha 1, catalytic subunit)

Decreased expression (100):
HSP90AA1, CTNNA2, CTNNA3, HSP90AB1, GAPDH, SLIT2, HSPD1, CADM2, RPL11, SCD, ARHGAP32, NPAS3, RPS21, ZFP36L1, RPS24, SOX4, BACH2, NAP1L1, IFI6, PRICKLE1, HMGA1, LDHA, RAP1B, TMSB10, RPL34,
PTMA, RSL1D1, RAD51B, PABPC1, APBB2, SERBP1, GAB2, ENO1, RPS6, RPL26, ARL6IP1, RPL12, RPL30, GNAS, RPLP0, SOX2, ALDH7A1, RHOA, HMGB1, PRPF40A, ITSN1, DEK, RBM25, DNAJC5, RPL19,
PABPC4, RPS12, RPL18, RBPJ, KPNB1, DDX5, RPL17-C18orf32, TOP2A, MKI67, NEBL, TUBB, SYNCRIP, CENPE, CDH18, BRWD1, CANX, CSDE1, HNRNPK, MYL12A, LOC112694756, NACA, SALL4, LRPPRC, PFN1, ANKRD1,
EMP1, ANP32E, WDR43, SMARCC1, ILF3, NCOR1, EIF3A, WDR45B, RPL36A, MYL12B, RPL32, RPLP1, H3-3B, ZNF217, CENPF, RPL23, KDM3A, TMX3, SLC25A3, RPS17, NUP107, UBE2V1, RPL4, YY1, ID3
